Terbutaline-130 mg/kg in Corn Oil-Rat-Heart-5d
Rattus norvegicus, Enrichr library DrugMatrix

Set type: genes differentially expressed in rat or human cells and tissues after a compound
Resource: https://ntp.niehs.nih.gov/drugmatrix/

Up-regulated or higher (285):
Abcc1 Abcf1 Acads Acta1 Actn2 Adamtsl4 Afg3l2 Ak3 Akr1a1 Akr1d1 Alas2 Ankmy2 Anp32e Apoe Arhgap21 Arid2 Arl8b Arrdc2 Atp1b1 Atp2b1 Atp5f1d Atp5pb Bag3 Bckdk Bgn
Bhlhe41 Bsg C1qa C1qb C1qbp C1qc C7h8orf82 Casq2 Cavin1 Cavin3 Cblb Ccdc80 Ccn2 Ccnd2 Cd63 Cd74 Cdh13 Cdv3l1 Chchd3 Ciapin1 Ckm Clic2 Clic5 Clu Cnppd1
Col14a1 Col5a1 Col6a3 Cops9 Coq10a Cox14 Cox5a Cpd Csrp3 Cstb Ctbp1 Ctnnal1 Ctsd Ctss Dab2ip Dcn Dhdds Dhrs11 Dlat Dnpep Dsp Dstn Dync1li2 Ehd1 Ehd2
Eif4e2 Eif4ebp1 Eif5b-ps1 Enc1 Enpp1 Fbln2 Fh Fhl1 Fkbp5 Fndc1 Furin Gadd45a Gbe1 Gda Git1 Glul Golga4 Got2 Gpc1 Gpnmb Gpsm1 Gpx3 Grn Grpel1 Gyg1
Hcfc1r1 Herpud1 Hip1 Hipk2 Hmox1 Hnrnpa1 Hspa8 Hspb6 Hspb7 Hspb8 Idh3g Igfbp6 Immt Ipo13 Isca1 Itgbl1 Ivns1abp Jade1 Jam2 Jup Klhl41 Pnp Lamb2 Lamp1 Lamtor2
Laptm4b Lcp1 Ldha Ldhal1 Lgals1 Lgals3 Lgals3bp Lmcd1 Lmod2 LOC100125365 LOC120101643 Loxl1 Lrp1 Lrpprc Ltbp2 Ltbp4 Lyve1 Lyz2 Maf1 Map1a Mfap5 Mfge8 Mgp Mmp2 Mpc1
Mrpl43 Mrps16 Mrps23 Msrb1 Mxd4 Mybpc3 Myh9 Myl3 Mylk3 Ndrg4 Ndufa3 Ndufb10 Nisch Nit2 Nlgn2 Nop53 Npc2 Nploc4 Npm1 Nr1d2 Nt5e Obscn Optn Oxsr1 P4hb
Pcca Pcolce Pcsk6 Pdk1 Pdk2 Pdk4 Pdp1 Pdrg1 Pfkm Pgk1 Phldb1 Pkp2 Plec Plod2 Pmpca Pnpla2 Popdc1 Postn Ppfibp1 Ppif Ppm1a Ppm1b Ppp1cb Prdx2 Psme4
Tep1 Ptgr1 Ptgr2 Ptp4a3 Pyroxd2 Rab11fip5 Rack1 Ramp2 Rapgef5 Rere Resf1 RGD1561181 RGD1565889 Rpl10 Rpl10a Rpl39 Rpl6 Rps10 Rps11 Rps15 Rps20 Rpsa RT1-Da S100a4 Samm50
Sdcbp Selenop Septin2 Serf2 Serping1 Sertad1 Sesn1 Sfrp2 Sgcb Slc12a7 Slc16a1 Slc25a20 Slc25a3 Slc25a30 Slc2a4 Slc48a1 Slc6a8 Smpd1 Smyd2 Snx33 Sorbs1 Sorbs2 Xdh Sparcl1 Sptbn1
Srsf5 Suclg1 Sulf2 Tcp11l2 Tgfb3 Tgm2 Thbs4 Tln1 Tmed9 Tmem176a Tmod1 Tnc Tnfrsf12a Tns1 Tob2 Tpt1 Trak2 Trim35 Trim72 Tsc22d1 Tsc22d3 Ttc1 Tubb5 Tyrobp Uqcrc2
Usp2 Vamp5 Vdac2 Vim Wbp1l Wbp2 Wdr13 Wsb2 Ypel3 Ywhah

Down-regulated or lower (315):
Abhd8, Abi3bp, Abra, Acaa2, Acad8, Acadl, Acadm, Acadvl, Ackr3, Acot13, Acsl3, Acta2, Adamts1, Adora3, Adsl, Alas1, Aldh6a1, Alpk3, Anapc5, Ankrd13c, Apln, Aqp7, Arl2bp, Armcx3, Asic3,
Atf3, Atp5f1c, Atp5mc1, Atp5mc2, Atp5mc3, Banf1, Bckdhb, Bmal1, Bmi1, Bola1, Bola3, Btbd1, Btf3, Btg2, Bzw2, Calm3, Capg, Capn15, Casq1, Cav1, Cavin2, Ccdc47, Ccl2, Ccng1, Cd36,
Cdipt, Cep85, Chordc1, Chpt1, Churc1, Cidea, Cisd1, Cmbl, Col4a5, Col5a3, Cox6a2, Cox7b, Cox8b, Cpt1b, Cr1l, Crat, Cryab, Cs, Cul3, Cxxc5, Cycs, Dapk1, Decr1, Depp1, Dhrs7c,
Dlc1, Doc2g, Dot1l, Dusp7, Dynll1, Dyrk2, Eef1b2, Efnb3, Egln1, Eif3h, Eln, Emc2, Enpep, Ephx2, Etfb, Faap24, Fabp4, Fads3, Fam111a, Fam162a, Fam76a, Fgf9, Fhl2, Fitm2, Flna,
Folr1, Fos, Fth1, G0s2, Ghdc, Gja1, Glod5, Gsta2, Gypc, Habp4, Hacd1, Hadh, Hadhb, Hccs, Hhatl, Hikeshi, Hltf, Hmga2, Hnrnpk, Hnrnpm, Hprt1, Hrg, Hspa5, Hspe1, Htra3,
Hypk, Ibsp, Ier2, Ifrd1, Igfbp5, Inha, Itga7, Kank1, Katnbl1, Kcna2, Kgd4, Klc1, Klf4, Klf6, Kmt2b, Lage3, LOC100910973, LOC685548, LOC690109, Luc7l2, Macrod1, Mag, Manf, Mavs, Mdh1,
Mdh2, Mfn2, Mgat3, Miga2, Mknk1, Mlip, Mlycd, Mrpl11, Mrpl41, Mrpl42, Mrps33, Mrps5, Mrps7, Myadm, Ndufa10l1, Ndufa5, Ndufb11, Ndufb5, Ndufb7, Ndufb8, Ndufv2, Nipsnap1, Nme2, Nnt, Nptxr,
Nrep, Ntmt1, Nudt4, Pabir1, Papss1, Pde4dip, Pdlim1, Pdlim3, Penk, Perp, Pfdn5, Pgam1, Pgap6, Phb2, Pkdcc, Pkig, Pklr, Plcg1, Pln, Plpp3, Pnrc1, Popdc2, Ppp1r14c, Ppp1r18, Ppp1r3c,
Ppp2ca, Prkar1a, Prph, Prps1, Psma1, Psma2, Psma4, Psma5, Psmb3, Psmc2, Psmd2, Psmd6, Ptpn11, Pts, Qki, Raly, Ran, Rbbp7, Rbis, Rbm18, Rbpms, Rbpms2, RGD1565157, Rnpep, Rock2,
Rpl23, Rpl29, Rpl32, Rpl35a, Rps17, Rps6, Rps8, Rrad, Rtl8a, S100a16, Sar1b, Scn4a, Scn7a, Sdhb, Sdhd, Selenof, Selenoh, Selenow, Serbp1, Sf3b2, Sh3bgr, Shmt2, Slc25a4, Slc35f5, Slc38a2,
Slco2b1, Sln, Smap2, Smim3, Snrnp27, Snrpb, Snx3, Sod1, Sod2, Spink8, Spop, St3gal6, Stat3, Sub1, Sypl1, Tagln, Tagln2, Taldo1, Tarbp2, Tbca, Tcea3, Tfrc, Thada, Timm10, Timm17a,
Timm21, Timm23, Tle5, Tmcc2, Tmed7, Tmem11, Tmem126a, Tmem147, Tmem38a, Tmod3, Tmpo, Tnfsf12, Tnni3, Tpd52l1, Tpm1, Tpm2, Tpm4, Tppp3, Tprg1l, Tsc22d4, Tspan12, Tspan3, Tubb4b, Txlnb, Txn1,
Txnip, Uba2, Ube2b, Ubl3, Ucp2, Uqcc2, Uqcrh, Urod, Vdac3, Wls, Wtap, Ybx1, Ybx3, Zfand6, Zfp36
